# Gene Response Acc Inhibition GSE148849 1

Organism: Mus musculus
Source: Enrichr library RNAseq Automatic GEO Signatures Mouse
Set type: genes differentially expressed between conditions of a GEO RNA-seq study

Up-regulated or higher (250):
Tef, Ahcy, Mpv17l, Creb3l3, Izumo4, 2810459M11Rik, Bhlhe41, Oaf, Pradc1, Neb, Idi1, Serpina1b, Pttg1, Ak2, Chp1, Serpina1a, Tlcd2, BC089597, Mvk, Pcsk4, Bfar, Pipox, C8b, Cdc50b, Vegfa,
Cnmd, Ccdc30, Apoa1, Tk1, Per2, Gpr155, Lin7a, Hes6, Nrep, Cyp2u1, Cyp2c54, Marchf6, Epb41l4b, Ciart, Slc33a2, Auh, Upb1, Dctpp1, Per3, Gm826, MARC2, Ttc39c, Rab43, Cyp2g1, Rd3,
Cd1d1, Igfbp4, Clcn2, Sat2, Slc10a1, Pnpo, Fam169b, Cyp2d34, Kcnk5, Hsd17b7, S1pr5, Pex16, Adtrp, Slc6a12, Akr1c19, Sult1a1, Sdr42e1, Isoc2b, Marveld1, Proc, Marcksl1-ps4, Cyp2d40, Il15ra, Ak4, Gys2,
Tm2d2, Serpina1d, E030037K01Rik, Clec2d, Cyp2c67, Dclre1a, Fgf1, Cwf19l1, Dcaf11, Slc22a4, Ces3b, Obox4-ps3, Rbp4, Inhca, Pex19, Rev1, Rorc, Apoh, S100a13, Zfp444, Exosc5, Aptx, F2, Serpina1c, Chic1,
Gpcpd1, Wee1, Gphn, Gm7463, Zap70, Mtarc1, Hpn, Ankrd9, Gm5111, Agt, Ttc36, Zfp-ps, Insr, Dsg2, Smim19, Fhad1, Hagh, Ca1, Homer2, Lrtm1, Csrp3, Gm42857, Hint2, Dhrs7l, Hamp,
Capn10, Sys1, Gch1, Apol9b, Fdft1, Eif4b, Urad, Rassf7, Tmem183a, Igfals, Etnk2, Zc3h8, Narf, Phyhd1, Msmo1, Ak3, Ang, BC025446, Grsf1, Pou2af2, Ppdpf, 9430038I01Rik, Stard7, Rp9, Rdh5,
Slc35d1, Phyh, Epha1, Hgfac, Wnt5b, Prkd3, Spns2, Exosc2, Slc46a3, Bmf, Mtss1, Foxred1, Mrpl15, Hsd3b2, Ftcd, Gstt2, Cyp2d26, Endog, Amacr, Mrps26, Uck2, Hacd3, Nudt7, Usp2, Tagap1,
Cyp2d37-ps, Map2k3, CYHR1, Slc43a1, Msrb1, Scrn2, Txnrd3, Zfand2b, Pxmp2, Rdm1, Tst, Cnn3, Sqle, Fzd8, Cyp2c68, Mcm10, Dmgdh, Mc3r, Cyp2d41-ps, Dcxr, Ndufaf3, Surf2, Pop5, Alb, Cadm4,
Etfb, Abca14, Fam47e, Vmn1r90, Cpsf4l, Pnpla1, Cenpm, Fgfrl1, Eci2, Tstd1, Atg4d, Aamp, Nr2f2, Cyp2a5, Nmrk1, Gnmt, Upp2, Coq10b, Stard10, Snap47, Macrod1, Slc6a16, Apol7a, Urah, Polg2,
Cyp51, Ctsf, Cipc, Nherf1, Proz, Gpx6, Tm7sf2, Stard4, Sytl1, Gm8893, Gjb1, Nlrp5-ps, Prss36, Stard5, A430005L14Rik, Slc1a2, Pex26, Fras1, Zbtb48, Chn2, Ttc39b, Amfr, Srm, Hlf, Nat8

Down-regulated or lower (250):
Abcc5, Abcg1, Abr, Acer2, Acot9, Adam11, Adamts2, Afap1, AI607873, Ano6, Anxa2, Anxa5, App, Arhgap11a, Arl4c, Armcx4, Asap2, Axl, B4galt6, Bmal1, Btg1, Camk2d, Cbr3, Ccdc120, Ccdc149,
Ccdc80, Cd300lb, Cd68, Cd74, Cd9, Cd93, Cdc42ep3, Cdcp1, Cdkn1a, Cep192, Chka, Cldn1, Clec7a, Clic4, Clmp, Cln6, Clpx, Col12a1, Col14a1, Col3a1, Col6a1, Col6a3, Cotl1, Csprs, Ctss,
Cxcr4, Cybb, Ddc, Ddr2, Dennd2b, Depp1, Dhrs9, Dip2a, Dock7, Dtx4, Dusp8, Dync2li1, E2f2, Ehd4, Elmo1, Entpd1, Epb41l2, Ephb2, Evl, Fabp4, Fam124a, Fbn1, Fcgr3, Fchsd1, Filip1l,
Fkbp1a, Flna, Fmnl2, Fosl2, Frmd4a, Frmd4b, Frmd6, Frrs1, Fstl1, G6pdx, Gale, Galnt10, Gas7, Ggta1, Glipr2, Golm1, Gpc6, Gpr137b, Gramd1b, Grk5, Gsta1, Gsta5, H2-Ab1, H2-Eb1, Heatr5a,
Hip1, Hr, Hspbap1, Htra3, Ier5, Ifi27l2b, Igf2bp2, Igfbp7, Il18bp, Il22ra1, Iqgap1, Itga9, Jpt1, Elk3, Klf6, Lamb1, Laptm5, Lbh, Leprotl1, Lgals3, Lgmn, Limch1, Limk1, Lmo2, Loxl2,
Lpl, Lrrc14b, Lrrc39, Ly6d, Mab21l3, Gck, Map4k4, Mapt, Mboat1, Mcam, Mcoln2, Meox1, Mlkl, Mmp12, Morc4, Mpeg1, Mpzl1, Msn, Mthfd2, Mthfr, Myof, Napepld, Nedd4l, Niban1, Nid1,
Nin, Nipa1, Npnt, Ear2, Nrg1, Ntn4, Ntrk2, Ophn1, Osmr, Otud7b, P4ha1, Pakap, Papss1, Parvg, Pawr, Pdgfc, Pdk4, Pea15a, Pfkp, Phactr2, Pik3c2g, Pitpnm1, Pkm, Pak1, Plscr1,
Pmepa1, Ppm1h, Prelid2, Prkx, Prmt2, Psat1, Pxdn, Rbl1, Rbpms, Reep5, Rhoj, Rassf4, Rnf125, Rnf144a, Rragd, S100a11, S1pr2, Samd4, Scd1, Scd2, Septin11, Serpinb6b, Serpinh1, Slc15a3, Slc16a6,
Slc17a4, Slc1a4, Slc6a8, Slc7a8, Slfn5, Smpd3, Sox4, Sparcl1, Specc1, Spink1, Spon2, Sprr1a, Sptbn1, Sptlc2, Srxn1, Stk10, Stom, Syne1, Syt12, Tagln2, Tars1, Tbc1d1, Tbc1d31, Tcaf1, Tceal8,
Tead1, Tgm2, Thbs1, Thbs2, Tinag, Tmcc3, Tmem43, Tmem71, Tmem86a, Tnc, Tnfaip1, Tpm1, Ttc39a, Tuba1a, Tubb2a, Tubb6, Uap1l1, Vasn, Vcam1, Vim, Vopp1, Ywhah, Zeb2, Zfp449, Zfp9

Study: GSE148849
